# GSE234514,GSE234516 2 V 0 PALBOCICLIB HUMAN

Organism: Homo sapiens
Source: Enrichr library RummaGEO DrugPerturbations 2025
Set type: genes differentially expressed after treatment with a drug or compound
Resource: https://rummageo.com/

Up-regulated or higher (692):
MYL1, SPTSSB, KRTAP5-1, HID1, ANKRD9, TCF7L1, SIKE1, PMEPA1, C2orf15, KCNMB3, ISOC2, C2CD4D, TTC6, ZNF416, ZNF134, NPEPL1, CXXC5, RAB3D, KCNK6, SPINT2, EVI5L, TDRD7, DVL3, TFAP2A, CASTOR2,
CGREF1, KCNF1, ZNF155, PLCXD3, ZBTB45, C8orf48, KCNJ2, VTI1B, RIPPLY3, DSPP, DNPH1, HOMER2, ACOX3, FBXO22, NFS1, DAAM1, RAMACL, ADA, PXDN, SLC39A1, SCRN3, PBX1, PDZD4, ELF2, MASTL,
PIK3R2, GLTP, GAN, IBSP, USP35, ATG7, CPNE4, CDPF1, PPM1H, ATP2A3, ZNF718, DDX19B, TBC1D13, MAZ, SCAMP5, SULF2, BCAS3, CAPN1, NBPF4, UBTD1, BACE2, FAM246C, SLC48A1, BCKDHA, XIRP2,
ZNF274, ZHX3, ZNF140, DTWD1, FAM111A, ZNF229, DOCK8, AKT2, CACFD1, DCLRE1B, AMZ1, DHRS4, CNOT12, TNRC18, TRIP6, ESRP1, REEP3, IRF8, ZP3, TIMM29, KCTD17, ZFYVE21, H3C7, ZIC4, RUNX1,
INPPL1, SAP130, NXPH4, ZNF287, CDC42EP5, GALNT3, LYPD3, AURKAIP1, TNIP1, COMMD7, CAPN14, CHURC1, CSK, TGFB1, APBB2, CRIP2, ASPHD1, ZNF331, GSC, PDLIM2, SUMO2, ACTL6A, ZNF497, COG8, MIF4GD,
LRATD2, GALK1, CDYL2, RAB12, PFKL, SFRP2, HS1BP3, EPS8L1, PCDHA11, KANK2, VOPP1, CSRNP1, SPC24, TOX4, TRPS1, TRAF7, ZNF578, HILPDA, BCL9L, PLA2G12A, SPRYD3, DYNC2I2, TIGD7, LRP3, NIBAN2,
CCDC166, TPD52L1, PIGQ, CES2, TTC7A, C1orf21, MAP3K13, ELL, TRIM16, ZBTB7B, SPICE1, ZNF268, RGS9BP, PCP4, CASZ1, PITPNM1, ZNF394, SMARCA2, WDR24, METRN, SYT10, KLHL25, TSPAN13, UPRT, MAGEH1,
CD300LF, JUP, TWIST1, ZNHIT1, PPL, ARRDC1, PRPF6, NUP210L, FBXL15, EVPLL, FLRT3, PXMP4, SIDT1, WWC1, GPR176, PKMYT1, LHX1, PCDHA12, COBLL1, TSC22D2, ZNF613, GZF1, ZNF614, LLGL2, TIMP3,
YIPF2, RAB40C, MID2, SPACA5, ICAM1, ARFGAP2, CCDC9, SDHA, DYNLRB2, PFDN4, ABCC5, PPP2R1A, PRRG2, HMX3, LRATD1, SSH3, ZNF585B, AARS1, ARHGAP32, WHRN, DENND1A, IL15RA, EPM2AIP1, RIMKLB, SEC22B,
HSPB1, RAD23A, BLVRB, TLK2, ZNF239, PROK2, RSF1, GFOD2, MTA3, NEK6, H2BC13, ANXA9, RAB1B, CA12, NME4, SH3GLB2, PKN1, MPG, AP2A1, EIF4H, ZIC1, ZNF354C, EEIG1, PCDHA13, TRIM56,
PRXL2A, GALNT6, RAB15, ZNF547, CACNG4, HS6ST3, ACSS1, VAV2, RAB25, MRPL53, ATG4D, PIAS3, ZNF213, CABLES2, CDC42SE1, ZNF736, RAB27B, TUBD1, PBX2, MT3, AP1S1, ZNF526, BATF, ABCA3, IDH3G,
FMNL1, C1orf56, BACE1, PRTG, RARA, PACSIN3, PIAS4, FAM234A, MEGF9, SERTAD4, IL17RC, PRSS22, MTUS1, ZNF600, ZNF93, ECHS1, PKP1, MGLL, AP2M1, HSD11B1, RPL39L, H1-5, TC2N, MGMT, LAGE3,
BCL7A, EPB41L1, TNF, KCTD21, FLYWCH1, YIF1B, BRIP1, RNF144B, TCEA2, RPL28, PI4KB, H2AC11, UNKL, FBP1, LTF, STRBP, TCF19, QNG1, HR, ZFY, CDC42BPG, RCN3, FAM131A, SGO1, EFNA3,
S1PR3, RASL11B, PRR12, PCDHB4, TMEM54, MAST4, APBB1IP, HMGCLL1, PWWP2B, MAGIX, PEX11B, TSPAN14, ATP2C2, KREMEN2, MEAK7, ATXN1, DNAJC5, MGAT4A, AK7, HECTD3, CMAS, GDI1, UVRAG, GRB2, HCN2,
ZNF790, LGALS12, NSMCE2, RPS4Y1, UPK3B, ZNF710, PIGX, CTXN2, GJC2, CHEK2, UBL4A, OSGIN1, ROBO1, TMCO4, SOX12, SSBP2, TPST2, CRB3, MBOAT7, SHFL, STARD10, NME3, SLC44A2, NOVA1, ADGRD1,
ORMDL3, ZNF616, SLC25A1, B3GNT2, C11orf52, PGBDF, ADGRB1, SNX12, RNF113A, TLE3, IFITM10, GPSM1, XKR6, GATA3, ZNF785, ZNF219, ATPSCKMT, UGP2, TAOK3, ZDHHC9, GNAI2, DLX5, RMND5B, ZNF256, PCDHA6,
OR8G5, TAC4, BRK1, DNPEP, SPATA2, OSBPL9, FRMD4A, C14orf132, RPS3, RAB3IP, FOXP1, TSC22D4, SQLE, CITED2, ANKRD16, GATA2, EFNA5, CCDC32, DEMA1, PRICKLE2, TBC1D30, HDDC3, ZNF329, FZR1, CACNB3,
RSBN1L, TLE1, UNC45A, COXFA4L2, MPND, AMDHD2, MACROD1, PLEKHH3, TJP2, PCDHGA6, TRMT2B, TM7SF2, NCBP2AS2, PRRG4, NRSN2, GNB1L, RNASE2, ZHX2, TMEM141, EMC3, PCDHB6, ARF3, MTSS2, CAMSAP3, TP53TG3F,
DOP1B, GSE1, EPHB3, EPN3, RNF26, OLFM2, P2RY8, JPH3, NINJ1, EBF1, AURKA, UBB, BLOC1S3, PDZRN3, SAR1B, HSPA2, STX4, ZFAND3, NELFCD, KRCC1, LY6D, PLSCR3, WDR83, LCP2, KRT8,
PCDHA7, MARK4, SBNO2, RTF2, EFR3B, NAB2, MGST2, DPAGT1, BUB1B-PAK6, HDHD3, NHERF1, NOTCH3, RPS6KA2, PTPRJ, DGKZ, TTC9, RXRA, CLIC3, EPB41L4B, SLC25A23, ZNF595, COA5, KRTAP11-1, FBXO27, RET,
MPZL3, PROM2, ROGDI, TMPRSS4, GPR160, ZNF629, CTSD, H3C13, APH1A, FRAT2, NR1H2, EPHA4, ZNF32, CSTF1, CDC50B, MRPL30, AKT1, ADGRG1, ZNF324, IDH2, PIERCE2, ITPKB, SLC37A1, ORAI2, RBBP8NL,
PTPRA, H2AC4, GNAS, FIGN, FLII, PEBP4, FAM3A, HDGFL3, DOCK2, KCTD18, SHC1, SLC16A2, CADM1, CLDN3, TUSC3, DENND2D, MAFB, VPS72, ZNF444, LAMP5, MZT2A, FAM50B, WWOX, GIPC1, PCDHGB5,
TSKU, PHF21B, FAM53B, LOC102724560, DHX38, BSPRY, CTTN, IRX2, TRIM62, ELOVL7, AP1M2, BEX2, EPS15L1, TMEM150C, PRRT1B, SMARCA4, MRGBP, IFIH1, STAP2, QPRT, SGCG, TKT, FOXA1, PRMT9, FAM171A2,
ZNF222, TRPC4, MDH2, SLC16A14, GTF2H4, PTPN12, LRFN2, CPT1A, ZNF761, SMAP2, TSPAN15, CLDN4, HTRA1, ZNF628, ZNF282, TCEAL1, NSMF, MLH1, OVOL1, SEMA3F, REEP6, TFAP2C, MOAP1, ZNF346, MANSC1,
NELFB, ZNF467, RTL8C, SOX13, H2AJ, ZNF311, EXOC3, SPESP1, SEC11A, RPL36A, RABL6, CSDE1, ITPKC, GCA, SND1, ZBTB7A, EHMT2, PPP1R26, PRR15L, ZNF829, H2BC9, ACOT4, SMARCD2, DDX3Y, NR2F2,
SHISA5, HTRA2, C2orf68, CNNM4, REPIN1, TSPAN33, ARID3A, ZSCAN16, MAPK3, CYP2J2, MB, ZNF630, ABTB2, PPP1R3D, ZNF91, ARRDC4, CHCHD5, FKBP8, S1PR2, ALOX15, MAP10, ABAT, FTCDNL1, KYNU, PRRT3,
RNF114, TCEAL4, UBL3, RABAC1, THNSL2, OSR2, CTNND2, CELSR2, INO80B, TJP3, C19orf18, TAF6, PEX26, PEX16, RIBC2, SMAD6, LRP5, ZNF793, ZNF138, TTLL10, BRD10, ZNF737, EPN1, ZMYND11, FBXW7,
RAB22A, MPV17, ZNF530, TP53I11, DNM2, FBH1, CD93, PAK4, KCNH7, SFMBT2, GMIP, GRK6, RTN4RL1, TAFA5, ZNF569, FAM120AOS, CRABP1

Study: GSE234514, GSE234516
